Gene list: Fedratinib (hydrochloride hydrate)_HEC-1-A
Species: Homo sapiens
Database: Harmonizome dataset Tahoe Therapeutics Tahoe 100M Perturbation Atlas
Description: Fedratinib (hydrochloride hydrate) perturbation in HEC-1-A cell line (Tahoe Therapeutics)
Set type: drug perturbation
Association: gene-drug perturbation associations by differential expression of gene following drug perturbation
Measurement: gene expression by RNA-seq

Increased expression (100):
ACTG1, POTEF, PABPC1, LDHA, B2M, GOLGA4, HSP90AB1, APP, P4HA1, HNRNPA1, SDC4, HSP90B1, APLP2, MYH9, NPM1, P4HB, GBE1, SET, PCBP2, ASPH, MT2A, SETD5, PPP1R15A, TPM4, AKAP9,
FNIP1, EIF4A2, PICALM, SEPTIN9, EEF1A1, TTC3, ITGA3, N4BP2L2, TAF15, KMT2E, ENO1, UBA6, TPM3, SPAG9, ENO2, EEF2, MAP2K1, GOLGB1, CCNL1, BNIP3L, OSBPL8, KTN1, TMF1, EIF1, NKTR,
FNBP1L, CTNNA1, CALR, DIAPH1, VMP1, SETD2, AFF1, HNRNPC, RABGEF1, SMC5, CNOT1, MYL6, WAC, YTHDC1, OGA, CSDE1, LIMCH1, GPRC5A, FXR1, CREBRF, DNAJC5, LCOR, NDRG1, NUP58, LRBA,
SFTPA2, SSR1, ATP6V1A, DENND4A, CANX, ZNF638, RALGAPA1, KDM2A, PUM1, ANXA1, KIF1B, UGCG, PTK2, KIF5C, RNMT, EIF4B, TAOK1, SPTAN1, VEGFA, CKAP5, KIDINS220, KDELR1, USP9X, PTEN, PGK1

Decreased expression (100):
DCBLD2 TMSB10 RHEX HSPA5 TXNRD1 TPT1 ALCAM SVIL RPS24 PRELID2 ITGB8 RPL35A HMGB1 FHIT FTL CCND1 HNRNPA2B1 S100A10 RPLP1 PAX8 WWOX MACROD2 RPL23 UBE2D2 DIAPH3
TUBB DSCAML1 RPL34 TUBB4B PLCB4 RPL35 TEAD1 TNFRSF10B MAP4 GNAS HNRNPH1 LAMB3 IER3 HSP90AA1 RTN4 CD44 FTH1 HNRNPU RPL38 RPS8 MKI67 RPLP2 SRGAP1 BICC1 ACTN4
PTPRK SUMF1 ATG7 GNB1 H1-0 SENP5 RBMS3 AGAP1 FLNA BICD1 BRIP1 HNRNPAB NDUFAF2 TRA2B POU5F1 NFKB1 DENND1A PPIA RPS15 HNRNPD PSD3 RPL32 GLIS3 RPL31 RNF168
RPS21 YWHAB PARD3B TGFA SH3KBP1 ANKRD28 DLG1 HLA-C CAPRIN1 PHLDB2 WWC1 MSI2 SLC20A1 KLF6 ANKLE2 CALM2 ADNP GPR39 RPL18 NPR2 FOSL1 HMGA2 WSB1 TKT RPL26
